Organism: Mus musculus
Source: Enrichr library Drug Perturbations from GEO
Set type: genes differentially expressed after treatment with a drug or compound
Resource: http://www.ncbi.nlm.nih.gov/geo/

Up-regulated or higher (268):
F3, S100a16, Rps2, Ajuba, Cnih1, Ccnd1, Rpl6, Egln2, Plpp1, Rpl23, Tm9sf2, Cryab, Oxsr1, Nfkbia, Morf4l2, Arl3, Ezr, Sar1b, Lamp1, Cpm, Ckap4, Gars1, Uqcrb, Anxa3, B4galt1,
Cdkn1a, Zbtb16, Slc39a14, 2310022B05Rik, Phldb2, Col6a2, Anxa5, Snx18, Epcam, Capza2, Igf2, Sgk1, Adam9, Mlf2, Gm8225, Ror1, Ogn, Marcksl1, Agpat4, Glul, Gm4076, Rpl4, 1700025G04Rik, Polr2f, Sorbs1,
Eef1a1, Slc10a6, Col12a1, Col11a1, Col2a1, Rps6-ps4, Cytl1, Pgk1, Pim3, Rpl31-ps17, Sec24d, Jade2, Yif1a, Sec23a, Fdx1, Ncmap, Slc12a2, Basp1, Klf4, Amotl2, Cdkn1c, Pacsin2, Poldip3, Chsy1, Col6a1,
Il2, Gm10268, Fkbp5, Rpl10, Hdgf, Rheb, Cnn2, Krt7, Actn4, Fabp4, Slc38a4, Klf15, Svil, Matn1, Irs1, Hmga2, Angptl7, Kctd10, Gclc, M1ap, Col6a3, Atp6ap1, Actg1, Ghr, Cox4i1,
Plagl1, Nme2, GM3601, C78339, Ctsd, Sap30, Lrrc58, Rpl9, Pebp1, Capn6, Lox, Ubb-ps, Asns, Capn2, Cnksr3, Per1, Tmx1, Tns1, Plp2, Ndrg4, Rhob, Rps11, Tma7, Rhoj, Tceal9,
Kcnk1, Prnp, Wnk1, Zfp469, Psmb7, Dlk2, Sphk1, Rtl3, Gm16374, Mknk2, Rexo2, Akap12, Grb10, Cbfb, Dusp1, Col4a1, Laptm4a, LOC100048552, Ostc, BC052688, Rpl10a, Gadd45g, Ly6a, Lgalsl, Oaz1,
Acan, Mt1, Fibin, Anxa8, Ldlrad3, Sh3bgrl, Lcn2, Anxa4, Xtbd1, Pgam1, Omd, Col4a2, Klf9, Rdx, Cops9, Dok1, Gm12481, Mbnl2, Nedd8, Ptgis, Tsc22d3, Nop10, Hspb1, Serpine1, H19,
Postn, Arhgdia, Tmbim1, Sun2, Mt2, Rps26, Rras2, Tgfbr3, Ugdh, Ehd3, Mgp, Morf4l1-ps1, Foxc1, Ampd3, Ehd4, Rpl3, Nedd9, Atp1b1, Crip2, Ltbp2, Rpl8, Ralb, Ndrg2, Actn1, Fth1,
Prss23, Rgcc, Calm2, Ero1a, Atp6v0c, Crispld2, Snta1, Rps16-ps2, Ccn1, Ddx3x, Hapln1, Pdk4, Stard8, Degs1, Ssr3, Tgm2, Adm, Ibsp, Rps15a, Rrs1, Gabarap, Lsm3, Eno1b, Myadm, Loxl3,
E430024C06RIK, Carm1, Slc39a8, Snx17, Neat1, Sulf2, Efhd2, Tmem165, Pmp22, Eif2s3x, LOC100503721, Atp5mc3, Elovl5, Lrrc59, Fhl1, Ids, Txnip, Bnip3, Nek9, Srm, Hnrnpc, F2r, Lims2, Cbx3, Adamts1,
Rrm2, Fam98a, Ddit4, Ccn2, Ppia, RAB1, Atp5f1c, Tbc1d2b, Cd24a, Sdc4, Vdac2, E2f7, Gsn, Capns1, Rplp0, Gm19579, Pawr, Sec11a

Down-regulated or lower (332):
Col9a3, 9130401M01Rik, Rps19, Rpl27a, Gm5643, Gm10221, Snrpf, Cetn3, Ndufa13, Ptpn12, 4921524J17Rik, Nap1l4, Frmd6, Ifitm3, Akirin1, Slc39a7, Gdf5, Nrep, Spp1, Ets1, Ereg, Rps27l, Fnbp1l, Rnaset2a, S100a4,
Vasn, Esm1, Nsun2, Ndufa2, Ackr3, Tnfaip8, Tm4sf1, Atp5f1b, Krt18, Llph, Uchl3, Wdr75, Polr2l, Cdh11, Gnai2, Gm3150, Fkbp3, Prdx5, LOC100044627, Ptma, Mtmr10, Cfdp1, Crlf1, Atp5f1d, Ndufa8,
Gtf2e2, Has2, Rnf149, Pgrmc1, Pfdn1, Cited2, Pdgfrb, Lyar, Slirp, Rps19bp1, Matn3, H3f3b, LOC100503055, Rplp2, Errfi1, Plod3, Timm13, Nxt1, Nop56, Fosl2, Rps9, Carnmt1, Nrp1, Lmna, Sap18b,
Sumo1, Magoh, Bag1, Mrfap1, Rpl39l, Tkt, Cdc20, 2410006H16Rik, Rpl19, Bud31, Cct7, Naca, Cd44, Atp5me, H2ac23, Irx3, Cxcl5, Tbca, Id1, Piezo1, Rpl13, Gmnn, Btf3, Taf9, Cep20,
Gjb2, Dennd5a, Rhoq, Fau, U90926, Xpot, Nfu1, Eef1e1, Ier3, Cox6c, Frmd4a, Mtap, Nucleolin, Rps7, Psmd5, Hnrnph2, Cxcl1, Gsto1, Ftl1, Mrpl24, Id3, Hpf1, Hbegf, Rpl27, Cav2,
Polr2k, Plpp3, Rps15, Plk2, Rpl26, Cxcl3, Tnfrsf12a, Rps27rt, Itpripl2, Maged1, Sec61g, Uqcrh, Rbmxl1, Ier5, Dusp6, Pgam5, Ifrd1, Mrps33, Timp3, Banf1, Akr1b1, Gm6682, Zfp36l1, Hnrnpa2b1, Birc5,
Emb, Gm2710, Thbd, Arsi, Eif3g, Map2k3, Atf4, H2ax, BC094435, Ccnd2, Tnfsf11, Il1rl1, Oaz1-ps, Tpm1, Emp1, Timp1, Lsm5, LOC100505088, Rpl22l1, Pfdn4, Snrpd2, Ankrd50, Nipsnap3b, Cdk4, Smc4,
Ptgs2, Ppib, Scd2, Nckap1, Cyc1, Ndufa1, Rpl17-ps10, Tnfaip6, Hmox1, Fgf7, Nap1l1, Hnrnpf, Rpl14, Hnrnpa3, Mmadhc, Yipf5, Ndufa5, Jun, Nudcd2, Tnfrsf11b, Pdcl3, Alyref2, Pdcd5, Snx9, Pmpcb,
Hspa5, Srsf9, Dek, Rpl21, Pomp, Igfbp5, Col11a2, Rpl11, Med18, Cox7a2, Suclg1, Rpl36al, Rpl36a, Rnf7, Thbs1, Emp3, ADSS, Psmb3, Id2, Pfn2, Comp, Mtpn, Rpl12, Pcna, Gpx4, Polr2c,
Lgals1, Ccn4, 6720475J19Rik, Pla2g4a, Itga6, Elob, Aamp, Inhba, Rcn3, Sertad1, Plaur, Btg1, Il11, Xpo1, Mcfd2, Tmed10, Kars1, Dctpp1, Psmb6, Rpl32, Penk, Mrpl20, Psma2, H3f5, Hmga2-ps1,
Cox6b1, Serf2, Txnrd1, Phlda1, Ank, Tmco1, Gm5805, Lgals3, Ubxn1, Col3a1, Rpl35a, Cthrc1, Tsc22d1, Ier2, Impdh2, Alyref, Col1a1, Rps8, Rhoc, Gpx8, Mrpl12, Tusc3, Eef1b2, Cnbp, Gja1,
Trps1, Ifi202b, Eif3d, Hsp90ab1, Rpl36, Prmt1, Fam98b, Klf10, Denr, Timm17a, Cd9, Cacybp, Nae1, Gm11847, Cox7c, Serpinb6a, Flna, Tmsb10, Tgfbi, Gm8203, Gnb2, Me1, Ppid, Cwc15, Gar1,
Gm6402, Tk1, Tpi1, Socs5, Fosl1, Sf3b5, Sem1, Rps24, Prkcsh, Epyc, Ranbp1, Tomm40, Ccl2, Fam168b, Gm12508, Nudc, Gpsm2, Egr1, Snrpe, Dnaja1, Dynlrb1, Kdelr2, Gm10269, Rpl37rt, Pno1,
Ckb, Pxdn, Eif1, Psmc3, Gpbp1, Pin1

Gene list: dexamethasone DB01234 mouse GSE7683 sample 2712
Study: GSE7683
